SMYD2
Homo sapiens, Harmonizome dataset LINCS L1000 CMAP CRISPR Knockout Consensus Signatures

SET and MYND domain containing 2. SET domain-containing proteins, such as SMYD2, catalyze lysine methylation (Brown et al., 2006 [PubMed 16805913]).[supplied by OMIM, Nov 2008] (NCBI Entrez Gene Database, 56950)

Link: https://ncbi.nlm.nih.gov/gene/56950
Set type: gene perturbation
Association: gene-gene associations by differential expression of gene A following perturbation of gene B
Measurement: gene expression by L1000 assay

Increased expression (250):
ISG15 GAPDH FN1 DNMT3A PTK2 USP7 SYNGR3 IFI6 FABP4 DNAJA3 BST2 C3 ECM1 TGFBI TSPAN13 GPX3 COCH GUSBP3 OAS1 MAP7 MKNK2 TIMP3 MRPS16 NPY1R STAP2
CST3 IFI44L MX2 LGALS3BP IFITM1 IFITM3 IKBKE TGFBR2 MYH10 CYB5A TRIM22 CCNL2 TCIM SIDT2 MYH11 NDUFB1 MYO1B NDUFB2 MSRB2 PCCB TNNC1 MX1 ZNF160 KRT10 TAGLN
ABCA1 OAS3 EIF2S3 S100A2 ACKR3 UQCR11 TBC1D4 EFEMP1 CD163 STX16 ATP2A2 SNHG14 SCD IFITM2 CD14 SPRR1B AGR2 CEACAM5 PPL OXA1L LAMB1 AHNAK2 SLC6A14 NRN1 SAMD4A
COL15A1 TIMP1 TUBB6 LAMC1 LOX KRT6A LIPG TFF3 GNAS TNC LRPAP1 PIGP FSTL1 RPS27L LSM5 PLXDC1 OAS2 XAF1 ALDH1A3 REEP1 IL1RN CLDN1 TENT5A PMP22 LGR5
VSIG4 GCH1 MZT2A F2R PRAME SMARCA1 SCD5 BTBD3 PXDN CEACAM6 LOXL2 PIEZO2 SEPTIN9 MVP PYCARD LHFPL6 DIP2A MGP EDF1 AEBP1 CASP2 L1CAM PRKCZ AQP3 HSPB8
PLOD2 ELOB SPARCL1 PARP12 ZNF721 PTPRM PLCG1 CSAD NUPR1 ASPN USP32P2 LEF1 FILIP1L MMP11 ISG20 EFNA1 CAPN3 SRPX TGM2 KRT13 SLC39A14 DNAJB2 S100A10 STC1 CLEC2B
KDM3A ITPR3 ADIPOQ PSCA SERPINF1 MGST2 MAGED1 TXNL4A SPRR2B ABCA8 LAMA2 TSPAN14 PLCB4 HLA-DRA DGKD AP1S2 PRSS23 CDC25B ADM SDR39U1 USP48 CTSS CXCL8 RAMP3 CAVIN2
CXCL2 ENTPD4 C1QA SLC20A1 DCHS1 CTSH ABCC3 AGT ACTG2 AOC3 CCDC88A TPCN1 TCL1A CDK2AP1 HLA-B HK2 CCDC69 HSPG2 CCL20 POLDIP2 SERPING1 PREP PRPH TRIM14 SLC25A6
EIF1AY HIGD2A SLC26A2 NRIP3 MS4A4A HOOK2 SERPINB3 F2RL1 ANKS1A EPHA3 TIMM13 ATP5F1E SREBF1 UBAP2 SYNGR2 SLCO4A1 FBXW12 STOM SP110 ERBB3 IRF7 NMB IFI30 CYFIP1 NDUFC1
SPRR1A KRT17 SFTPD COX7C SORBS1 MFAP4 NNMT COX5A TNFRSF10B WSB1 PIGT UGT2B17 LMO3 TM7SF2 EDNRB ZIC1 IRS1 HDDC2 SPP1 PRR11 MS4A6A ORAI3 MYO6 MAFB FUCA1

Decreased expression (250):
TM9SF3, ZDHHC6, WT1, GLOD4, ID4, BHLHE41, TMPRSS4, JCHAIN, KLK6, OLFM4, DEFB1, ANXA1, CA2, SCGB1D2, PSIP1, CYP1B1, GRB7, GARS1, ZBTB18, LTF, OAT, DENND1B, TUBB2A, ATF3, PPP1R13B,
PRKCQ, AOC1, SCG5, MSLN, MYBL1, NFATC3, SCN3A, GATM, CLDN8, DUSP2, INAVA, SRD5A1, PLGRKT, CDC42EP3, CHI3L1, YWHAE, C1orf115, SPON1, AZIN1, TARP, DLK1, MUC16, GRAMD1C, MGLL, CLDN10,
ANPEP, MSH2, MAOB, ALDOB, CCL4, CRABP2, DOK5, IL2RG, LYPD1, SHLD2, SLC38A1, CHN1, KLF6, FAR2, ARFGEF1, LGALS3, BLNK, ADAT1, S100P, ASS1, ADD3, GOLM1, PDZK1IP1, PEG3, MCOLN1,
ELF3, FOLR1, ALDH1A2, RCAN1, CLIC5, SLF2, HNMT, ASRGL1, ATP6V1C1, ACSM3, PEG10, VCAM1, CD69, ZFP36L2, KIF11, GPR183, NEK2, PAK1, KRT19, PDE4B, YWHAH, PCSK1N, GLUD1, STK17A, EPHX1,
SUPV3L1, CEP55, LCN2, HSPA13, SAMSN1, AKT3, HMGB2, NUDT21, PSAT1, CRABP1, NEBL, NDP, PITX3, HOXB6, SINHCAF, PLA2G4A, CXCL12, GPRC5B, KLRB1, PUF60, VEGFA, CLC, HAT1, CEP57, PLCB1,
PRKCI, PLPP3, ARNT2, CIAO3, ZSCAN18, TMEM176B, CENPU, PRKCA, UCHL1, CDK14, GLUD2, MAT2B, DAXX, TOX, EGR2, SF3A2, EPHB2, SULT1C2, CXCR4, CALML5, MEIS2, MDK, GABRP, LRP12, MMP7,
KLK8, TCEA1, NMU, IL7R, DHRS11, RNF19B, TMEM38B, API5, PRKACB, GPNMB, HBD, ADSS2, TEX30, PTGER4, SLC12A1, MRS2, NAE1, NEO1, ALDH3B2, LY75, GLO1, HMGA1, BUB3, PRR5, ORC1,
GCA, FECH, ATG5, APOBEC3B, SLC7A11, TNFSF13B, NTRK2, RCBTB2, PTPRO, CALB1, SMS, GLIPR1, FOXM1, ALAS2, PLEKHF2, COX15, NIBAN1, TADA2A, TNFAIP8, ZMYM1, ZNF350, DDAH1, FERRY3, PCK1, LALBA,
NUP155, ARL4A, OGA, DAZAP2, SIRT3, NPM3, BMPR1A, MRPL2, CLEC11A, SNX13, FCER1A, STAT4, SHOC2, MPP1, MMUT, TXN, BPGM, ANO10, MARCHF8, GINS2, ARID4A, MGAM, CCR7, YWHAQ, CCNB2,
NLRP2, CEACAM8, SHB, NDC80, SP2, TFEC, CD8A, ICE1, ARID1A, CPT1A, ANK2, TBL1XR1, ENPP4, RAB2A, MCM4, GPM6A, TCF21, LIFR, CCL5, RSL24D1, WNT5B, ILF2, RAB33A, CEP15, DCUN1D4
